# PRLHR knockdown 96h A375

Organism: Homo sapiens
Source: Enrichr library L1000 Kinase and GPCR Perturbations
Set type: genes differentially expressed after knockdown, knockout, mutation or overexpression of the named gene
Resource: https://clue.io/

Up-regulated or higher (300):
PVT1, SND1-IT1, FRMPD1, MAML3, TWF1, PDE1C, SCIN, ENTPD7, SLC4A5, CFAP410, RPS6KA6, MC3R, SLC38A7, KCNH1, RASAL2, B3GALT1, DISC1, TRPA1, KIF5C, ERC2, ANKRD1, PRLH, RIMS2, ARL4D, DOCK6,
LMTK2, GET3, TLE1, CEP83, GBX1, PEX5L, HESX1, GOT1, IL36R, TTF1, CP, ASIP, ARMC1, GRIK3, KCNH6, KCTD5, FEZ2, MRPS28, PGK1, RPL13, HEXB, PAPPA2, KISS1, PNISR, FEZF2,
GUSBP11, ITPK1, KIR2DL1, DENND6B, SSTR3, CPNE6, MLLT1, ADSL, COL15A1, CACNA1B, COL19A1, PXN, ADAR, LCN1, GMEB1, CHAT, KIR2DL3, IL12A, TBCB, TNMD, HCG4B, CABP5, DRD4, SPRR3, MYBPC2,
PIP4K2C, CNNM1, ZNF562, DMWD, L1CAM, KRI1, MAPK8IP1, PRB3, SH3TC2, GPR75, ADPGK, PCDHA5, CMA1, ADGRG1, RGS3, EEF1AKMT2, LPAR3, EGR4, LOC100170939, KIAA1654, C1QL1, CEACAM3, ZBTB7C, TTC12, GPR68,
KCNQ3, IGHV5-78, ZNF839, PSTPIP1, PPP3CB, TRBC2, IFNA16, LZTS1, HOXB9, OTOF, NOS1, PRSS2, MRPL41, SOX14, VAC14, KIR3DS1, RNF126, INO80B, GOSR1, GPATCH4, ATXN3, AHSA1, GNAT1, OR2J3, GPR31,
MAX, SLC1A4, ARHGAP32, THPO, IGF1R, MYCNOS, C5AR2, FBXL6, LPP, PRAMEF11, BRD7P3, RAP2A, WIZ, SRF, EDN3, CYTH4, INHBA, CHRNE, MAP3K10, OR7A10, B4GALT3, MIP, FGD1, MYH15, CAPN5,
MBL1P, CD79B, FOXN1, GPR88, BRSK2, CEP41, ORC3, RALGDS, SARDH, PAX1, AFDN, KLF8, MC1R, CDH15, ARB2A, HSP90AA1, LIPE, CGRRF1, DUSP22, FAM153A, EMP2, CDX2, ZNF556, PIK3R2, CRYGA,
CNTRL, ZMYND11, MAGEC3, SPATA6L, EML2, MTAP, PLEKHH3, ATP10B, RAB27B, GLE1, AIRE, KLF17P1, MEAK7, SLC14A2, HMGB3, DDR1-DT, CSF2RA, POMC, HOXD9, EPHA5, NME8, MAP1LC3B, RGS14, CCDC134, ZNF654,
ATOSB, FAM20B, ITGA2, INTS1, FCRL2, PRKCG, NPC1, MAPK4, APAF1, FUT3, MYRF, H4C7, KCNQ2, TDRD12, GSC2, PITPNM3, ZBTB32, AKAP11, CD22, IGHMBP2, MED13L, SLFN12, PLCE1, CXXC4, KRT12,
PUM3, GINS2, C2CD2, CLBA1, SPAM1, TJP3, XYLB, EPB41L4A, LOC100130354, PTGER1, NPFFR1, NPAP1, MARCHF3, CLSPN, NTN3, RIOX2, IL1A, KCNK13, PSEN1, LAT2, TLR6, S1PR5, EXT1, PBOV1, CD226,
KAT6B, MLL4, SLC68A1, TTLL5, HOXB8, NEUROG2, NEU2, AGAP1, CACNA2D1, GPX5, MAPK8, RDH8, PPM1B, KXD1, CDH9, ADAM5, CNGA3, FAM169A, FUT2, OPN1SW, MTA1, WDR46, RAD23A, USP13, ZFR2,
SPTBN5, FN3KRP, TAS2R14, SMAP1, METAP2, ACTA1, BMP3, RPS6KA5, BTN2A2, RNF31, FRMD4A, PAX8, EFNA2, CHRM4, ZNF428, NDUFA8, DTNB, FETUB, OR7C1, CRX, TBC1D8, GFER, EIF4A3, IFNA21, LSM7

Down-regulated or lower (300):
COL18A1, CSPP1, CCDC28B, RPS24, SELENOF, DDX23, INHA, P2RX7, BBIP1, CCS, CASKIN2, CHRNA5, ABCC4, FOXJ2, POLG2, DCAF17, SSX3, ADAM17, RPL34, KIF15, ANKRD26, HYDIN, ATF2, POMT1, SDC1,
ZBP1, CFAP44, RPL7A, C1orf174, RMND5B, KANK1, TARBP2, PIGK, RCC1L, GGT5, TTC31, SDF4, PROS1, TUBD1, PLPPR2, MRTFA, ILRUN, NCOA3, TUBA8, COASY, TAF4, CXCR5, TMED5, ADGRF1, CENPS,
CST8, NIPSNAP1, SIRPB1, EXOC6B, PEX12, ZNF767P, ABRAXAS2, KRT2, RPL23A, CACNA1S, TRGV5, FAM66D, RERE, OR1E1, SEC23A, STOML1, NUP160, CREBZF, LYRM2, EXTL3, PLXNA3, RECK, RNFT2, ERP44, LHX1,
INTS7, ICMT, MRPL19, STX2, SMPD1, KCNC2, EIF4E2, SLC30A5, TP53I11, RAB26, TUBA4A, NUFIP1, HMHB1, SLC25A23, RPS14, ACSF2, BLCAP, FUT5, SKAP2, SLC27A5, MNMIP1, NPAS1, KLF4, RUSF1, DSC3,
NEIL3, CES1P1, RPL41, HEY1, TTC1, RPSA, HNF1B, TMEM109, DPH2, C3, CRYGC, CYP4A11, ZC3H12A, QTRT2, PLEKHM2, IFNA10, SLC24A1, FOXRED2, HDAC3, NDUFA9, LY6G5C, HPCAL4, FAM131B, POU6F1, TRAF6,
SLC5A5, GLCE, GALK1, GGA2, RPL39, DIDO1, THAP11, GNAS, GOLGA8G, PIM1, LRRC41, RPS18, APC2, ZNF287, MRPS14, RPS10, PRIM1, RRN3P1, KIF1A, NDUFB3, CORO7, FGB, PHF10, JADE2, CDK13,
KANK3, NPPB, KYAT1, NUP205, SLC22A14, PLXND1, VCAN, DCX, TMEM97, CLUHP3, PAK2, DCAKD, MBD5, F7, LRP1, SLC15A1, NOC2L, EXD2, CCDC28A, UNKL, NDUFAF5, PHTF1, CDR2L, MAP7D3, FZR1,
RPS23, HUS1, HTR7, HSDL2, CDK2, ESD, SS18L2, POLR2C, CYP2B6, PTENP1, ZSCAN12, ASTE1, PRDM5, SLC5A7, KLF12, OPCML, SLC25A14, MTHFR, DNAJC11, LOC730101, RPL22, RETSAT, SOX1, IL11RA, BDH1,
DENND1A, MTNR1B, SNAPC3, ADCY10, CBX8, GON4L, CDH18, ACTR1B, SCG3, ATP6V0A2, RFTN1, DOLPP1, AKAP8L, KRT38, NAGLU, TYW2, ZBTB48, CCDC90B, TMPO, RPL30, RAD51, SCLY, HMGXB3, PASK, BAIAP3,
WNT16, SHOX, LRRC37BP1, TMEM80, SDAD1, IQCC, THOC7, SIKE1, SNRPC, CHIT1, ANKZF1, SIDT2, LEPR, ZFP30, HIVEP1, LIPA, MSMO1, FKBP1B, SEPHS1, HSPA1A, RPL32, TTC21B, DLEC1, C13ORF41, KCNA4,
SLC12A3, FBXO3, KIFBP, RPS28, NELFB, ARMCX5, CPS1-IT1, APOE, ASAP3, SLC4A8, TRAPPC9, PIGQ, TYRO3, LYRM9, METTL3, SOCS1, TIMCC, ATXN2L, RHBG, CPA2, LINC00328, DNA2, RPS4X, FEV, HGC6.3,
TPMT, EEF1A1, MGST2, ACAT1, MEGF6, BCKDHB, RBM48, PROZ, CDH20, ACAA2, SLC35A1, AP5S1, LOC100287590, LOC729799, DUSP26, ZNF225, SEZ6L2, KLF2, ADRA2C, PIGC, RPL21, MSL2, COX10, HECA, ZIC1
